# HMGA2 OE MOUSE GSE24071 CREEDSID GENE 2564 DOWN

Organism: Mus musculus (genes given as human orthologs)
Source: ChEA3 benchmark signatures
Content: genes that go down after a single transcription factor is knocked out, knocked down or overexpressed (GEO study)

Genes (289):
MCEMP1, SOAT1, TENT5C, S100A6, GCH1, AOAH, S100A8, H2AC4, AHNAK, THBD, NT5C3A, TSTD2, CD52, MYO1E, CELF2, MPEG1, CHST7, XDH, TMCC2, TMEM243, HMGCLL1, ITGAM, ANXA2, B3GNT8, WDFY2,
IL36G, LSP1, XPO7, ATP1B1, GNGT2, BACH2, IL18RAP, FN1, LPAR6, LGALS1, MARCKS, CD2, CAPN2, CD79B, CD34, GM2A, H4C6, IGLL1, NCOA4, KCNJ2, TMSB4X, SPTBN1, CECR2, DPP4, ALOX5,
CDC25B, FPR2, C5AR1, PRAM1, S100A4, RND3, HSD11B1, ALAS2, CKAP4, BLNK, KBTBD13, MGST1, CSF2RB, B3GNT5, GSAP, AKAP12, SMIM14, CYRIA, ACP5, PLEKHA2, HPSE, CD79A, SPTAN1, PLBD1, S100A9,
ID2, PIK3C2A, PTPRC, MCTP2, FXYD5, SLC30A4, SNCA, GNG11, TRIM10, MILR1, VIM, SLC9A7, SYK, SATB1, IPCEF1, NCF2, CAMP, ST6GAL1, JDP2, CPM, FLI1, LPCAT2, CLEC5A, FCGR3A, IFITM1,
SLAMF6, IL2RA, RAG1, PSAP, IL6ST, EYA1, DHRS7, FPR1, HOXA5, LAPTM5, CD36, BLK, MACROH2A2, KLHDC7A, HP, PARP8, CPEB4, CD53, MMP9, MIR99A, HMGN3, IRF4, SIRPA, CCR2, CD93,
FCER1G, CTSH, RNASE12, BPGM, PLEK, STK10, APOBEC1, CD72, HIVEP2, UBE2H, TRAM2, NFKB1, GPR65, PRKCB, FHDC1, NDST1, NEDD9, GPCPD1, TYROBP, MIR130A, PPM1K, CD38, GBP4, CAPSL, FMNL1,
TMEM71, REL, KCNRG, ARHGAP25, H2BC8, CYTIP, OTUD1, SPIB, C3, MMRN1, FCER1A, MIDN, ARHGAP32, PRAF2, LYST, MYO1F, SPATA13, FOXP1, MCOLN2, MYADM, ABRA, EBF1, VPREB3, ARHGEF6, MMP8,
IL7R, LY9, CAMK2D, TPM4, GPR171, ARAP2, WLS, ANXA3, PLCG2, RSAD2, ITGAV, RGS2, MYL4, ARHGDIB, CTSS, SLC38A6, XIST, CYBB, F13A1, MET, CARD6, MS4A1, DOCK2, CAV2, MIR223,
LEF1, SLAMF7, H4C11, CERS6, WDFY4, RCSD1, LILRB4, DCAF12, GPR137B, LCN2, STING1, TCP11L2, ITPR2, KLHL6, MLF1, PYHIN1, SELL, LYN, LCP1, CORO1A, GRIA3, MGST2, ARHGAP4, ANGPTL1, PIK3AP1,
MEF2C, RIN2, ANXA1, CYP2R1, GCA, CXCR2, YPEL4, SLA, FNDC9, RAG2, SLC15A2, BMPR1A, NUCB2, CEACAM1, PAFAH1B3, CTSG, PECAM1, FN3K, DLEU2, RASSF4, TTPA, GDA, IRAG2, ATP2A3, ADCK1,
CLEC12A, ATP8B4, EPS8, BCL2L1, UBE2O, NIBAN1, RAPGEF5, BANK1, CLEC9A, LTF, CPNE3, IKZF3, ELMO1, CORO2A, CLEC4D, PAX5, SLC25A37, SLC4A1, RSPH9, DNTT, RALGPS2, GRINA, BTG2, CD3D, FCRLA,
KMO, BST1, FLT3, CYTH4, TMEM229B, CD19, LILRA6, UNC93B1, ALOX5AP, IQGAP1, ST8SIA4, ENTPD1, CMAHP, CASP1
